Gene list: BRD-K32238524_-666_MCF7_6.0_h_10.0_um
Species: Homo sapiens
Database: Harmonizome dataset LINCS L1000 CMAP Signatures of Differentially Expressed Genes for Small Molecules
Set type: small molecule perturbation
Association: gene-small molecule associations by differential expression of gene following small molecule perturbation
Measurement: gene expression by L1000 assay

Increased expression (48):
- RGS2 (regulator of G protein signaling 2)
- AMPD3 (adenosine monophosphate deaminase 3)
- PTP4A3 (protein tyrosine phosphatase 4A3)
- HBD (hemoglobin subunit delta)
- MMP9 (matrix metallopeptidase 9)
- IL32 (interleukin 32)
- CFB (complement factor B)
- MINDY1 (MINDY lysine 48 deubiquitinase 1)
- ATP6V0E2 (ATPase H+ transporting V0 subunit e2)
- BCHE (butyrylcholinesterase)
- LCN2 (lipocalin 2)
- CCL5 (C-C motif chemokine ligand 5)
- CLGN (calmegin)
- SCG5 (secretogranin V)
- PRKCQ (protein kinase C theta)
- CHI3L1 (chitinase 3 like 1)
- CHAC1 (ChaC glutathione specific gamma-glutamylcyclotransferase 1)
- COL4A5 (collagen type IV alpha 5 chain)
- SPON2 (spondin 2)
- SNHG32 (small nucleolar RNA host gene 32)
- LYPD1 (LY6/PLAUR domain containing 1)
- CDK6 (cyclin dependent kinase 6)
- SOD2 (superoxide dismutase 2)
- FBXL12 (F-box and leucine rich repeat protein 12)
- FBN2 (fibrillin 2)
- 1060P11.3
- MAF (MAF bZIP transcription factor)
- CHODL (chondrolectin)
- ASNS (asparagine synthetase (glutamine-hydrolyzing))
- MTSS1 (MTSS I-BAR domain containing 1)
- ABCC4 (ATP binding cassette subfamily C member 4 (PEL blood group))
- NIBAN1 (niban apoptosis regulator 1)
- CDKN2A (cyclin dependent kinase inhibitor 2A)
- SLC11A2 (solute carrier family 11 member 2)
- TSC22D1 (TSC22 domain family member 1)
- UCP2 (uncoupling protein 2)
- LTB (lymphotoxin beta)
- LRIG1 (leucine rich repeats and immunoglobulin like domains 1)
- CCND2 (cyclin D2)
- MKNK1 (MAPK interacting serine/threonine kinase 1)
- GZMA (granzyme A)
- VEGFA (vascular endothelial growth factor A)
- RAB4A (RAB4A, member RAS oncogene family)
- KLRK1 (killer cell lectin like receptor K1)
- TRD (T cell receptor delta locus)
- DDIT4 (DNA damage inducible transcript 4)
- ETV1 (ETS variant transcription factor 1)
- LEF1 (lymphoid enhancer binding factor 1)

Decreased expression (57):
- ACTA2 (actin alpha 2, smooth muscle)
- ADH1B (alcohol dehydrogenase 1B (class I), beta polypeptide)
- ADH5 (alcohol dehydrogenase 5 (class III), chi polypeptide)
- ADIRF (adipogenesis regulatory factor)
- AGR2 (anterior gradient 2, protein disulphide isomerase family member)
- AHR (aryl hydrocarbon receptor)
- AKR1C3 (aldo-keto reductase family 1 member C3)
- AZGP1 (alpha-2-glycoprotein 1, zinc-binding)
- CD200 (CD200 molecule)
- CD24 (CD24 molecule)
- CD59 (CD59 molecule (CD59 blood group))
- CDCA4 (cell division cycle associated 4)
- CEACAM6 (CEA cell adhesion molecule 6)
- COLEC11 (collectin subfamily member 11)
- DKK1 (dickkopf Wnt signaling pathway inhibitor 1)
- EMP1 (epithelial membrane protein 1)
- ENPP2 (ectonucleotide pyrophosphatase/phosphodiesterase 2)
- EPS8 (EGFR pathway substrate 8, signaling adaptor)
- FBP1 (fructose-bisphosphatase 1)
- FEZ1 (fasciculation and elongation protein zeta 1)
- FZD7 (frizzled class receptor 7)
- GPNMB (glycoprotein nmb)
- GPRC5A (G protein-coupled receptor class C group 5 member A)
- GSTA1 (glutathione S-transferase alpha 1)
- HPGD (15-hydroxyprostaglandin dehydrogenase)
- ID1 (inhibitor of DNA binding 1)
- ID3 (inhibitor of DNA binding 3)
- ID4 (inhibitor of DNA binding 4)
- IFI44L (interferon induced protein 44 like)
- IGFBP6 (insulin like growth factor binding protein 6)
- IGL (immunoglobulin lambda locus)
- ITGBL1 (integrin subunit beta like 1)
- KRT19 (keratin 19)
- KYNU (kynureninase)
- LGALS3 (galectin 3)
- MAP7 (microtubule associated protein 7)
- MGLL (monoglyceride lipase)
- MYH11 (myosin heavy chain 11)
- MYO1B (myosin IB)
- NPR3 (natriuretic peptide receptor 3)
- PCOLCE2 (procollagen C-endopeptidase enhancer 2)
- PLAC8 (placenta associated 8)
- PODXL (podocalyxin like)
- PPP1R3C (protein phosphatase 1 regulatory subunit 3C)
- PSCA (prostate stem cell antigen)
- RHOBTB3 (Rho related BTB domain containing 3)
- RRS1 (regulator of ribosome synthesis 1)
- SATB1 (SATB homeobox 1)
- SDC1 (syndecan 1)
- SDC4 (syndecan 4)
- SFN (stratifin)
- SWAP70 (switching B cell complex subunit SWAP70)
- TOX3 (TOX high mobility group box family member 3)
- TSPAN8 (tetraspanin 8)
- UBE2G2 (ubiquitin conjugating enzyme E2 G2)
- VPS35 (VPS35 retromer complex component)
- ZNF652 (zinc finger protein 652)
